Organism: Homo sapiens
Source: Enrichr library L1000 Kinase and GPCR Perturbations
Set type: genes differentially expressed after knockdown, knockout, mutation or overexpression of the named gene
Resource: https://clue.io/

Up-regulated or higher (300):
AAK1 ACSL4 ACTN3 ACTR5 ADAM7 ADCY9 AGRP AKT2 ANAPC2 ANKMY1 AP5Z1 APCS APEX1 ARHGDIA ARHGEF15 ARHGEF38 ARID3A ASIP ASMT ATP4A AVL9 B9D1 B9D2 BAG1 BAZ2A
BTBD8 C22orf31 CA11 CACNA1E CAMK1D CAMTA2 CARD10 CBLIF CBY1 CCDC106 CCDC85B CD180 CD244 CDADC1 CDH4 CDON CEACAM4 CENPB CEP68 CHD7 CHRNA1 CHRNB2 COQ4 COQ8B CSGALNACT2
CUEDC1 CUL7 CYP2F1 DCAF4 DCXR DDB1 DDX42 DDX52 DDX56 DGCR5 DHODH DISC1 DLK1 DNAJC15 DNAJC4 DRC3 DROSHA DYNC2I1 EBLN2 ECE1 EEF2KMT EFCAB6 EIF3A ELP6 ENGASE
ERCC2 ETAA1 ETV3 EXOG FAM120C FAM124B FBL FBP2 FBXL12 FBXL15 FBXO46 FCF1 FGF22 FKBP1A FN3K FYCO1 FZD10 GDF11 GDI2 GIT2 GMIP GNA11 GON4L GOSR1 GPATCH1
GPRC5C GPX5 GRIA1 GRIA4 GRIN2C GRM1 GTF3C5 H1-1 H3C6 HCG9 HILPDA HNRNPR HPS6 HSPA12A HSPA4L HUWE1 HYDIN IDH3B IFNA14 INTS3 IQCK IQSEC3 IVD JAK2 KCNA4
KCNC1 KCNJ10 KCNJ14 KDM4A KIF22 KLHDC10 KLHL35 KRT33A KRT75 LATS1 LCOR LHCGR LHFPL2 LOC100129648 LOC100130331 LOC100131825 LOC155060 LRIG2 LRP1B LRP3 LYSET LZTS1 LZTS3 MAGI2 MAPK4
MBNL3 MED25 METTL8 MFAP5 MGC2752 MID1 MKLN1 MLST8 MPL MPZL2 MRM3 MRPL4 MRPL46 MRPS2 MTMR6 MYG1 MYL4 MYO9B MYOD1 NAIP NBR2 NDUFS7 NEU2 NFATC3 NFYA
NPRL3 OCLM OGFR OGG1 OPN1SW OR2B2 OR7E24 OXLD1 PA2G4 PAK4 PAX8 PDCD6 PFKFB4 PGLYRP4 PGPEP1 PGS1 PHEX PKLR PLA2G10 PLEKHA8P1 PLSCR2 POFUT2 POLRMT POU3F3 PPARG
PPP4R4 PPP6R2 PREB PREX2 PSG11 PSTPIP1 PTMS PYROXD1 RAD54L2 RAP1GAP RAPSN RBPMS RGS12 RHOH RIBC2 RORC RPL23AP53 RPL3L RPS24 RPS6KA6 RRAGC RREB1 RRH RUNDC3A RUNX2
RXFP3 S100A13 SARS2 SCAP SEC14L3 SERPINA1 SERPINF2 SEZ6L SIGLEC5 SLC25A10 SLC9A2 SNAPC4 SNX29 SNX5 SOHLH2 SRPK2 SSTR1 SUGP1 SUPT5H TAF12 TAF7L TAPBPL TAS2R16 TBC1D9B TBKBP1
TBL3 TBX5 TCEAL4 TCTN3 THRA TIMM50 TLE1 TMCO6 TMEM39B TNFRSF8 TNKS TNNI3K TOB2 TOPORS TPSAB1 TRBC2 TREML2 TRPM3 TTC21B TTLL1 TTLL4 TTLL5 TTTY15 TUBGCP2 TUT7
UBE2O ULK4 USO1 USP2 USP34 VAV2 VPS50 VTI1B WDCP WDR12 WFDC8 WRAP53 WRAP73 WSCD2 XCR1 ZBTB22 ZC3H14 ZDHHC17 ZEB1 ZNF217 ZNF480 ZNF573 ZNF669 ZNF696 ZSWIM1

Down-regulated or lower (300):
AAGAB, ABCB6, ACAT2, ACRV1, ACTR1A, ADGRE2, ADGRG6, ADNP2, AHR, AKT3, ANK1, ANK2, ANXA2, APOBEC1, APPBP2, AQP7, ARAP1, AREG, ARL8B, ATP5F1C, ATP6V0A1, BCL7B, BCOR, BEGAIN, BICD2,
BLK, BTN2A3P, C1QB, C2CD2L, C8ORF60, CALCB, CARHSP1, CCND3, CCT5, CDK13, CDK2AP1, CEBPB, CEMIP, CEP63, CEPT1, CFAP70, CHIA, CHMP1A, CLASP1, CLCC1, CLEC11A, CLIC1, CLOCK, CLPB, CLSTN1,
CMPK1, COA3, COG2, COL14A1, COLGALT1, CRHR2, CRISPLD2, CRTAP, CRY2, CTSL, CYCS, CYLC1, CYP1A2, CYP3A4, CYP3A43, CYTH3, CYTH4, DAAM1, DCTN5, DENND3, DET1, DIS3, DLEU2, DNAJB12, DNM1,
DR1, DSG2, DSTYK, DUS4L, DUSP12, DYNC1LI1, EFCAB14, ELOVL1, EMC3, EMD, EPB41L5, ERVMER34-1, ESPL1, ESRP2, EXOC2, EXOC5, FAM168A, FAM186A, FLT3LG, FNDC8, FOLR2, FOXN3-AS2, GALR1, GATAD1, GIPC1,
GOLGA2P5, GPR25, GRK6, GRPR, GTF2A1, GTF2H5, GZMH, HACD3, HDAC7, HHIPL2, HLA-E, HMGCS1, HNF1A, HPCAL4, IGHD, IL11, ILRUN, JUN, KCNIP2, KCNJ9, KCNQ3, KCTD20, KEL, KIR2DS3, KIR3DL1,
KIT, KLF12, KLF17P1, KLHL7, KLK13, KLRD1, KLRK1, KMO, KMT2D, KPTN, KRT15, KRT37, KSR1, LAMC1, LEF1, LHX3, LILRA2, LIPA, LMTK2, LOC145678, LRP10, LRRFIP2, MAFK, MAN1A2, MAP2K4,
MAPK1IP1L, MBD2, MDM2, MDM4, MED31, MELTF, MEPE, MGST2, MINDY2, MIR622, MLPH, MOB1A, MPP3, MPZL1, MRC2, MTMR2, NAA35, NAA38, NCAPD3, NDUFAF5, NKIRAS2, NKX6-1, NQO1, NR2F1, NSD3,
OR12D3, OR1F2P, OSBPL10, P2RX5, PADI3, PARPBP, PAX1, PCYT1A, PDE11A, PDE1B, PDE4D, PEX3, PGRMC1, PHF1, PHF2, PHKG2, PIDD1, PIGK, PIK3C2B, PIK3CA, PITPNA, PITPNB, PKD1P1, PLXNB3, PNLIP,
PNPLA2, POLR2K, POM121, PPIA, PRORP, PROSER1, PRR14L, PSMD8, PSME3IP1, PTGES2, PTMA, PTPN14, QPCTL, RAB4B, RABGAP1L, RALGDS, RAP2B, RBBP5, RBP3, RCE1, RDH8, RECK, REEP5, RFPL2, RHOQ,
RNASEH2B, RNF111, RNF141, ROM1, RORA, RPL37, RPL41, RPS2, RPS6KB1, RRAGA, SCCPDH, SCRN1, SCUBE3, SDHB, SEC31B, SH3TC2, SIGLEC8, SLC11A1, SLC12A6, SLC25A14, SLC26A1, SLC31A1, SLC46A3, SLC4A8, SLC6A2,
SLC8B1, SMG7, SMPD1, SNRPD3, SORT1, SPIB, SREBF2, ST14, STX11, STYXL1, TAF15, TBX4, TEDAR, THUMPD2, TIMM10B, TIMP4, TM9SF2, TM9SF3, TMED9, TMEM106C, TMEM50A, TMPRSS2, TOM1, TOP3A, TPGS2,
TRDMT1, TREH, TRHR, TRIM44, TTLL3, TUBD1, TVP23B, UBFD1, UCHL1, UFSP2, UPF3A, UTP3, VAMP2, VAMP4, VGLL4, VIPR1, VPS13D, VPS26C, VPS54, WAPL, WWC3, ZNF226, ZNF24, ZSCAN32, ZZEF1

Gene set: GPR179 knockdown 96h A375
